Organism: Mus musculus
Source: Enrichr library Drug Perturbations from GEO
Set type: genes differentially expressed after treatment with a drug or compound
Resource: http://www.ncbi.nlm.nih.gov/geo/

Up-regulated or higher (364):
1200015M12Rik, 1200016E24RIK, 3930401B19Rik, Abcd3, Acadvl, Acot7, Acot9, ADSS, Akap12, Akr1a1, Akr1b1, Akr1b8, Akr1c14, Alcam, Aldh3a1, Aldoa, Angptl4, Anxa1, Anxa2, Anxa3, Anxa4, Anxa5, Aqp5, Arpc2, Atp1b1,
Atp5f1b, Atp5mc3, Atp5pb, Atp6ap2, Atp6v0c, Atp8a1, Atxn10, Baiap2l1, Basp1, Bex3, Blvrb, Bpifb1, C1qbp, Ccn1, Ccn2, Ccnd1, Cct2, Cct3, Cct6a, Cd14, Cd24a, Cd44, Cd9, Cdh1, Cdkn1a,
Ceacam1, Cebpd, Ch25h, Chchd2, Chi3l1, Chmp4b, Chmp5, Cldn3, Cldn7, Clptm1l, Cltc, Clu, Cnbp, Cox5a, Cox6b1, Cox7a2, Coxfa4, Cp, Creg1, Cstb, Ctps1, Ctsc, Ctsd, Ctsh, Ctsz,
Cttn, Cxcl15, Cxcl17, Cyp2a5, Cyp2b10, Cystm1, D17H6S56E-5, Dbi, Ddit4, Dhx15, Dmkn, Dstn, Dusp1, Dusp6, Dynlt1a, E430024C06RIK, Ech1, Eci2, Eef1b2, Eef1g, Efhd2, Egr1, Eif3c, Eif3d, Eif4a1,
Eif4h, Eif5, Eif5a, Eln, Elovl1, Eno1b, Epcam, Errfi1, Esd, F3, Fasn, Fau, Fdx1, Fos, Ftl1, Fus, Gadd45g, Gapdh, Gclc, Gclm, Gdpd3, Ghitm, Gja1, Glo1, Gm13363,
Gm16374, GM19420, GM19558, Gm3150, GM3601, Gm4076, Gm8225, Golga7, Gpx1, Gpx2, Gpx4, Gsta1, Gsta2, Gsta4, Gsto1, Gstp1, Gsr, H1f2, H2-Ea, H2ac23, H2az1, H3f3b, Hc, Hilpda, Hint1,
Hmga1b, Hmgcs1, Hmgn1, Hmgn2-ps1, Hmox1, Hp, Hsp90aa1, Hsp90ab1, Hspa1a, Hspa1b, Hspa5, Hspb1, Hspd1, Icam1, Ifrd1, Il33, Itih4, Junb, Klf2, Klf6, Kpna2, Krt18, Krt19, Krt7, Krt8,
Larp4b, Lcn2, Ldha, Lgals1, Lgals3, Lilrb4a, Litaf, LOC100044627, LOC100504837, LOC100504949, LOC630855, Lox, Lpcat1, Lpl, Lrg1, Lrp2, Lrrc59, Ly6c1, Mal, Mal2, Malat1, Manf, Mat2a, Mcfd2, Mgst1,
Mif, Morf4l2, Pfn2, Mt1, Mt2, Nckap1, Ndufa13, Neat1, Nfkbia, Nme2, Npc2, Npm1, Nsfl1c, Nupr1, Oat, Odc1, Osmr, P4hb, Pacsin2, Pam, Pcna, Pdia3, Pdk4, Pdpn, Pebp1,
Pgd, Pgk1, Pgrmc1, Phlda1, Picalm, Pkm, Plin2, Pomp, Ppid, Prdx1, Prdx6, Prnp, Psma2, Psma3, Psma4, Psma5, Psma7, Psmb4, Psmb5, Psmb6, Psmb7, Psmc2, Psmc3, Psmd1, Psmd11,
Psmd12, Psmd14, Psmd2, Psmd6, Ptges3, Ptgr1, Ptgs1, Ptp4a2, Ptprb, Rab5if, Ran, Rbbp7, Rbm3, Resf1, Retnla, Rexo2, Rgcc, Rnaset2a, Zfp36, Rnf181, Rnh1, Rpl11, Rpl14, Rpl17-ps10, Rpl18,
Rpl22l1, Rpl23, Rpl26, Rpl27, Rpl3, Rpl34, Rpl35, Rpl36al, Rpl38, Rpl4, Rpl41, Rpl6, Rpl7a, Rplp0, Rps11, Rps17, Rps18-ps6, Rps2, Rps23, Rps26, Rps27a, Rps27l, Rps28, Rps8, Rpsa,
S100a11, S100a6, S100a8, S100a9, Sat1, Scarb2, Scd1, Sdc1, Sdc4, Sec23b, Selenbp1, Serpina3n, Serpinb6b, Serpinb9, Serpine2, Set, Sftpb, Sftpd, Spp1, Slc25a3, Slc34a2, Slc39a1, Slc3a2, Slpi, Snrnp27,
Snrpe, Snx17, Socs3, Spint2, Sqstm1, Srp19, Srsf5, Stat3, Taldo1, Tceal9, Me1, Tcp1, Tgfbi, Thbs1, Timm23, Timp1, Tkt, Tma7, Tmed2, Tmed9, Tmem176a, Tmem176b, Tmem243, Tmem37, Tnc,
Tnfrsf12a, Tspo, Tuba1a, Tuba1b, Tuba4a, Txn1, Txnrd1, Ubc, Vcp, Vdac2, Vdac3, Vmp1, Vps4b, Wfdc2

Down-regulated or lower (236):
Ager, Ctss, Fmo1, Prx, Tpt1, Actb, Col6a2, Crip1, Scgb3a2, Icam2, Myadm, Cdh5, Arhgef12, Nrp1, Fxyd1, Clec3b, Gpx3, Lyn, Tspan13, Aplnr, Kit, Cd74, Ogn, Ltbp4, Tbx2,
Kdr, Col4a5, Mgp, Tspan7, Cav1, Slc43a3, Smad6, Gm12481, Cyth3, Dpt, Myl6, Pcdhga10, Sod3, Bmp6, Mxra8, Ca3, Col1a2, Tsc22d1, Rpl8, Msn, Mprip, Jup, Mapk3, Ca4, Tmbim6,
Col3a1, Clstn1, Abca8a, Tppp3, Krt4, Cfd, Higd1c, Mylip, Cyp4b1, Col1a1, Tmem50b, Laptm4a, Lyz2, Paip2, Cxcr4, Cd99, Tns2, Plac8, Gpc3, Dynll1, Septin4, Pcolce2, Gucy1b1, Tmem100, Ltbp2,
Myzap, Rpl31-ps12, Sox4, Cd81, AU020206, Sparc, Cd36, Sox17, Emp2, Ces1d, Rps16-ps2, Plvap, Myl12b, Pon1, Ptprm, Tie1, Itga8, Ptgis, H3f5, Rnase4, B2m, Uba52, Col4a2, Ramp2, Hbb-b1,
Adgre5, Antxr2, Prelp, Arhgdia, Gm5526, Ifitm3, Mfap2, Ubb-ps, Sox18, Nherf2, Cyp2f2, H2-Aa, Adh1, Col6a3, Sox7, Gimap4, Aqp1, Tmt1a2, Tsc22d3, Pmp22, Tle5, H2-L, Plagl1, Nrep, Thbd,
Fbln5, Rps3a1, Lyz1, Spock2, Calcrl, Stmn2, Selenop, Ear12, Sparcl1, Gsn, B230219D22Rik, Gm13430, Oaz2, Rhob, Tek, Ear2, Scn7a, Aldh1a1, Ptma, Rasip1, LOC100503721, Mmp2, Rpl39, H2az2, Npnt,
Pecam1, Eng, Actc1, Epas1, Bcam, Tcf21, Hpgd, Serping1, Hba-a2, Nr1d2, Podxl, Fmo2, Tff1, Mknk2, Prrc2a, Tjp1, Hopx, Srrm2, Tns1, Myh9, Vim, Ace, Apln, Vkorc1, Fam174b,
Rplp2, Tnxb, Gja4, Tmcc2, Gm3579, Slc39a8, Cbr2, Postn, Abcg1, Mfap4, Itm2b, Tmsb10, Hsd11b1, Gas6, Sptan1, Ctdspl, Sftpc, Igfbp7, Spns2, Eef1a1, Pltp, Plpp3, Sema3c, Prickle1, Rtl8a,
Hoxa5, Vegfa, Myo1b, Cd93, Rps29, Cav2, Timp2, Cavin2, H2-D1, Atp5me, Ear3, Acvrl1, Fth1, Cst3, Scgb1a1, Rpl28, App, H2-K1, Atp1b3, Tef, Ms4a4d, Igfbp2, Methig1, Aplp2, Alas2,
Tmsb4x, Ets1, Gm6788, Map7d1, Tmt1a, Ptms, Csf1r, Inmt, Myl7, Ndufb8, Gng11

Set: Phosgene 6371 mouse GSE2565 sample 3614
Study: GSE2565
